Perturbed factor: AGO1 (DataSet_02_162)
Species: Homo sapiens
Database: KnockTF
Method: differential expression after knockdown or knockout of a transcription factor or cofactor; direction is not given

Most changed genes, in the source's order (500):
DPYSL3, ABLIM1, DOCK10, CORIN, EGR3, SVIL, GCNT3, DOCK5, PALM2AKAP2, ANO1, PLEKHB1, FRMD1, ARHGEF33, TPH2, HUNK, EFNA5, LSAMP, HLA-DPA1, SYT1, SLC5A12, SLC14A1, MN1, OTOF, RASGRF2, ANK2,
ITGA6, PROX1, NPNT, PDCD1, TNFSF13, S1PR3, C16orf86, ATL1, SCN5A, ALDH3A2, RPL21P28, FAM111B, RAB36, TFEC, AMIGO3, NFAM1, LGALS4, SLC22A17, UBASH3B, LPA, NOX5, ETNK2, TMEM105, DTX3, PPP1R13B,
GPR4, CHST15, KIF17, FCGBP, JAML, KCNK2, DISP1, TMEM184A, ADCY2, DPYS, LGI2, ASZ1, GALNT3, PLSCR2, PRSS36, SGCB, SH3PXD2B, LRRTM4, TSHZ2, DISP3, GREB1, TPPP3, IGFBP3, TNFAIP6, WFS1,
TBC1D16, GAB4, HEG1, EPSTI1, MAP2, TRIM9, TEKT5, SH3RF2, XIRP1, BACE2, FBXW10B, RRAD, OR1F1, HSPB8, TREX2, VNN2, EBF1, KIF4B, SCNN1D, NGEF, F3, LYPD5, C1orf21, ZFP2, TTC23L,
ADAMTS10, PDIA2, CAMK2B, CDHR2, TEKT2, TANC1, CHRNB4, EGR2, RNF144B, PRDM16, UNC80, JAM2, KIRREL1, CACNA1H, MGC16275, STRC, LOC100268168, CDYL2, HAVCR2, DUOXA1, ALG1L1P, TNFRSF6B, CACNA2D4, REPS2, H19,
IL11, GCNT1, ZACN, HSD17B14, DNAI4, FMO5, H2BC20P, CNIH2, OSM, SOX4, LIF, USP6, CRB1, HOOK1, ETS1, MYOF, GOLGA6A, PHETA2, SLC35F3, SHANK1, DGKG, COL9A1, DISP2, CALML6, PRAP1,
RIN3, NINL, NLRC5, TRIML2, DZIP1L, NLRC4, BIK, RSPH10B, CACNA1D, TMEM221, TMEM232, ARSI, CPZ, CD74, AQP6, GAS2, CNTNAP2, PRAG1, SAXO5, NAALADL1, GNAZ, ERC2, ZNF793, TRIM46, IL5,
GPR174, RPPH1, TGFBI, HAPLN2, LTF, DNASE1L2, DNAI7, CDC42EP5, NR1H4, CYP2D6, NTSR1, CRISPLD2, DNAH6, MCHR1, IQCN, CABLES1, MDGA2, PIK3R5, CNIH3, KIF5C, IRS1, STK32A, ZNF556, NBEA, KCND2,
ENTPD8, PLPP5, PURG, APOBEC3H, TFPI2, PAEP, PRUNE2, TRIM15, NRXN2, SERPINB2, EPDR1, CLIP4, XG, SLC22A13, PAPOLB, FGD3, SIGLEC10, ARG1, VASH2, COPZ2, GBP3, ZFR2, DTNA, VCAN, RFTN1,
CCNJL, CGB7, PCDHGA10, SYCP3, SLC4A11, RASL10A, PDE9A, CMTM7, NLRP11, PRKD1, H2AC12, GNA15, MGLL, DMGDH, ABCA10, TBC1D10C, CCNI2, CD14, MUSTN1, MAP3K13, TNS3, ADHFE1, SELENOV, H1-5, HSD17B13,
IRGM, CCL25, MTUS2, TRIM55, CALR3, MGAT4A, MAJIN, ARSD, AGAP2, SOX8, IFFO1, ROS1, CTNNA2, SEMA3C, FBLN1, EFR3B, APC2, FLVCR2, WFIKKN1, TRPM1, YAP1, NKD1, PLEKHA6, ESPNL, ST14,
MIA2, PARP8, FBXO43, AKNAD1, AMN, VASN, DSEL, CSPG4, CCR9, CACNB4, XKRX, ASCL2, PIWIL3, C1orf141, NEU4, RTL5, VENTXP1, BICDL1, FZD3, OR4F21, ADAM22, LARGE1, CCDC110, HHIPL2, STC1,
INMT-MINDY4, CXCL10, AHNAK2, FLT1, CACNA1F, RPGRIP1, FBXL16, JCHAIN, PAQR5, CYGB, TSSK6, SDC2, LAMC1, PLXNA2, KLHL25, C12orf75, TUBG2, SLC4A4, ARHGEF26, LRRC49, FAM131C, CEBPA, S100A10, RAB34, EYS,
FXYD1, CYTH4, GNAL, VWA5B2, ADRA1D, POU5F2, SPATA22, BCO2, KLRK1, FBXO15, SPACDR, FA2H, BST1, GLT8D2, TRPV5, DISC1, TMPRSS11B, CAB39L, AQP9, HLF, MAMLD1, ANKRD44, ESRP1, ABCG2, OGFRL1,
PDE6B, EMX1, GCM1, NPHP1, CRIM1, TMPRSS15, BATF, FBLN2, SP7, CCDC13, ACVRL1, MS4A2, SNORA71A, CADPS2, VEPH1, MDGA1, LMO3, ULK2, PRKCE, SPRR2A, SSC5D, HECW2, REN, FLACC1, PTPRN,
RNF125, FBP2, ZNF385B, ANKRD31, C20orf144, XIRP2, TNFRSF10D, IL15, GNMT, G0S2, DPY19L2, EPHX3, CUBN, GADD45G, FAM50B, DMKN, F2RL2, BEGAIN, JOSD2, TULP2, TDRD6, HAL, SOX15, PTPRM, GFPT2,
FCER1G, SNORC, KIRREL2, C2orf78, GBP4, PLEKHA7, TMEM145, OAS1, GBP1, GATA6, ITGA10, KIF19, MMP1, COL6A1, TGFB1I1, SLC12A5, LBP, CYP2U1, RBMXL2, RFPL3S, RELB, LRRC32, SPATA9, TXNDC2, IGF1,
TMEM130, ATP2A1, GPR132, SASH3, RASGEF1C, OLAH, SERPINE1, AOC2, LY86-AS1, CA9, GFAP, TCN1, IGSF9, RIMS4, MYLK2, PARD6A, MYL7, HHLA2, PAPPA2, ACOT2, LDB3, AMOT, PRRG2, ANO3, SCN7A,
DUSP6, RDH12, ZFHX3, CACNG8, FNDC7, ITPKB, CHST7, NFASC, PLB1, FHIP1A, ADCY1, SCN3B, SAMD14, GBX2, PCDH7, ALX1, SATB1, CAMK1D, CARMIL3, HRH1, ZNF568, CPA5, TAMALIN, TMEM106A, RNASE4,
RASSF8, CRABP2, SIGLEC6, PGM1, CDHR4, EPS8L3, VIPR1, ACSL5, MST1R, C5orf47, IL4I1, TXK, CCDC102A, COXFA4L3, ALS2CL, DCST2, TEDC1, EVC2, ITGAM, LIPT2, RGS3, B3GNT8, ACE, BOK, SULT2B1
